Organism: Homo sapiens
Source: Harmonizome dataset CMAP Signatures of Differentially Expressed Genes for Small Molecules
Set type: small molecule perturbation
Association: gene-small molecule associations by differential expression of gene following small molecule perturbation
Measurement: gene expression by microarray

Increased expression (99):
KLF6, N4BP2L2, RND2, NOTCH3, BIN1, DDIT4, IL36A, MAOA, ZNF250, ZNF446, FAM153A, ZNF639, DAPK2, GPR19, CRYAB, VAC14, CASP10, CBLIF, NFKBIB, PCOTH, PAX8, MRC2, JUN, AK1, PTGDS,
LIPG, NCKIPSD, DCP1A, KIFC3, PLEKHG3, PCGF1, SLC7A11, UBE4B, SFI1, HOXB1, VEGFA, MTARC1, STAB1, LPAR1, SPART, HSPA13, C8B, TULP3, CLTCL1, ERN2, AQP1, FXR2, OSGIN1, RPS4Y1, NAP1L2,
CTNNBIP1, C1orf54, KLHL35, IGKC, BRAP, SBNO2, SEZ6L, PDXK, CRYBG2, RGP1, DNAJC16, COL13A1, XPNPEP2, TMEM176A, CDKL3, ADH6, PRR5L, CD300C, CCDC40, DNAJB9, SLC7A8, TPSG1, PLD1, SPN, CHAC1,
CRLF2, PECAM1, CACNA1S, OR1F1, SGSH, PAPPA2, SHMT1, ZNF428, OR10H3, OCLM, HMOX1, PRPF18, MZF1, RPS2, IL5RA, PDE1C, SLC1A4, STS, SLPI, AMFR, RAPGEF3, RPL14, TREX1, CD6

Decreased expression (98):
- ABHD18 (abhydrolase domain containing 18)
- ACIN1 (apoptotic chromatin condensation inducer 1)
- ACOT9 (acyl-CoA thioesterase 9)
- ADGRE5 (adhesion G protein-coupled receptor E5)
- AIM2 (absent in melanoma 2)
- ALDH2 (aldehyde dehydrogenase 2 family member)
- ALX3 (ALX homeobox 3)
- ANKRD36B (ankyrin repeat domain 36B)
- ARMC7 (armadillo repeat containing 7)
- ATF7IP2 (activating transcription factor 7 interacting protein 2)
- AURKC (aurora kinase C)
- AZI2 (5-azacytidine induced 2)
- BAGE (B melanoma antigen)
- BMAL2 (basic helix-loop-helix ARNT like 2)
- BRINP3 (BMP/retinoic acid inducible neural specific 3)
- C4BPA (complement component 4 binding protein alpha)
- CA5BP1 (carbonic anhydrase 5B pseudogene 1)
- CBX8 (chromobox 8)
- CCL25 (C-C motif chemokine ligand 25)
- CCNL2 (cyclin L2)
- CD70 (CD70 molecule)
- CFAP70 (cilia and flagella associated protein 70)
- CTSF (cathepsin F)
- DEPDC5 (DEP domain containing 5, GATOR1 subcomplex subunit)
- DHTKD1 (dehydrogenase E1 and transketolase domain containing 1)
- DRP2 (dystrophin related protein 2)
- EFHC1 (EF-hand domain containing 1)
- EFNA1 (ephrin A1)
- EIF5A2 (eukaryotic translation initiation factor 5A2)
- EPHA4 (EPH receptor A4)
- ESRP2 (epithelial splicing regulatory protein 2)
- EVPL (envoplakin)
- EYA4 (EYA transcriptional coactivator and phosphatase 4)
- FAM111A (FAM111 trypsin like peptidase A)
- FOLR2 (folate receptor beta)
- GAREM1 (GRB2 associated regulator of MAPK1 subtype 1)
- GDF2 (growth differentiation factor 2)
- GIT1 (GIT ArfGAP 1)
- GLT8D2 (glycosyltransferase 8 domain containing 2)
- GNG4 (G protein subunit gamma 4)
- GPR15 (G protein-coupled receptor 15)
- GRIP2 (glutamate receptor interacting protein 2)
- HINFP (histone H4 transcription factor)
- HPX (hemopexin)
- ID3 (inhibitor of DNA binding 3)
- IL12RB1 (interleukin 12 receptor subunit beta 1)
- IL18RAP (interleukin 18 receptor accessory protein)
- INSL4 (insulin like 4)
- ITGA5 (integrin subunit alpha 5)
- KRI1 (KRI1 homolog)
- KRT75 (keratin 75)
- LMTK1 (lemur tail kinase 1)
- LOC100272216
- MALL (mal, T cell differentiation protein like)
- MAP3K1 (mitogen-activated protein kinase kinase kinase 1)
- MAST3 (microtubule associated serine/threonine kinase 3)
- MFGE8 (milk fat globule EGF and factor V/VIII domain containing)
- MMP17 (matrix metallopeptidase 17)
- MOB3B (MOB kinase activator 3B)
- MRNIP (MRN complex interacting protein)
- MS4A6A (membrane spanning 4-domains A6A)
- NPY6RP (neuropeptide Y receptor Y6, pseudogene)
- NUDT1 (nudix hydrolase 1)
- ONECUT2 (one cut homeobox 2)
- PACC1 (proton activated chloride channel 1)
- PCDHB3 (protocadherin beta 3)
- PCDHB6 (protocadherin beta 6)
- PECR (peroxisomal trans-2-enoyl-CoA reductase)
- PIEZO2 (piezo type mechanosensitive ion channel component 2)
- PIK3C2B (phosphatidylinositol-4-phosphate 3-kinase catalytic subunit type 2 beta)
- PNOC (prepronociceptin)
- POGLUT1 (protein O-glucosyltransferase 1)
- POLD4 (DNA polymerase delta 4, accessory subunit)
- PPAN (peter pan homolog)
- PREX2 (phosphatidylinositol-3,4,5-trisphosphate dependent Rac exchange factor 2)
- PRKCD (protein kinase C delta)
- RECQL4 (RecQ like helicase 4)
- SETD1A (SET domain containing 1A, histone lysine methyltransferase)
- SH2D4A (SH2 domain containing 4A)
- SLC46A3 (solute carrier family 46 member 3)
- SLC5A2 (solute carrier family 5 member 2)
- SLC66A3 (solute carrier family 66 member 3)
- SLC6A3 (solute carrier family 6 member 3)
- SLIT2 (slit guidance ligand 2)
- SRPK3 (SRSF protein kinase 3)
- STAG3 (STAG3 cohesin complex component)
- TCEA2 (transcription elongation factor A2)
- TCN1 (transcobalamin 1)
- TMEM51 (transmembrane protein 51)
- TRAIP (TRAF interacting protein)
- TRBV10-2 (T cell receptor beta variable 10-2)
- TREM2 (triggering receptor expressed on myeloid cells 2)
- VPS39 (VPS39 subunit of HOPS complex)
- WDR46 (WD repeat domain 46)
- WNT7A (Wnt family member 7A)
- ZC3H12A (zinc finger CCCH-type containing 12A)
- ZNF35 (zinc finger protein 35)
- ZNF358 (zinc finger protein 358)

Gene set: butein-607
